# CPC002 HCC515 24H-l-741,626-10.0

Organism: Homo sapiens
Source: Enrichr library LINCS L1000 Chem Pert
Set type: genes differentially expressed after treatment with a drug or compound
Resource: https://clue.io/

Up-regulated or higher (61):
- ABCC3 (ATP binding cassette subfamily C member 3)
- ABL1 (ABL proto-oncogene 1, non-receptor tyrosine kinase)
- ADCY9 (adenylate cyclase 9)
- ALDOC (aldolase, fructose-bisphosphate C)
- ARHGAP12 (Rho GTPase activating protein 12)
- ARL4A (ARF like GTPase 4A)
- ATN1 (atrophin 1)
- ATP2B3 (ATPase plasma membrane Ca2+ transporting 3)
- ATP9A (ATPase phospholipid transporting 9A)
- BAZ2A (bromodomain adjacent to zinc finger domain 2A)
- BCL6 (BCL6 transcription repressor)
- BIN3 (bridging integrator 3)
- C6orf47 (chromosome 6 open reading frame 47)
- CA12 (carbonic anhydrase 12)
- CACYBP (calcyclin binding protein)
- CALU (calumenin)
- CBFA2T2 (CBFA2/RUNX1 partner transcriptional co-repressor 2)
- CCL8 (C-C motif chemokine ligand 8)
- CD3G (CD3 gamma subunit of T-cell receptor complex)
- CD4 (CD4 molecule)
- CD80 (CD80 molecule)
- CDS2 (CDP-diacylglycerol synthase 2)
- CEBPD (CCAAT enhancer binding protein delta)
- CFAP45 (cilia and flagella associated protein 45)
- CHRDL1 (chordin like 1)
- CIAPIN1 (cytokine induced apoptosis inhibitor 1)
- CLCN7 (Cl-/H+ antiporter 7)
- CLPX (caseinolytic mitochondrial matrix peptidase chaperone subunit X)
- COCH (cochlin)
- COX7A2 (cytochrome c oxidase subunit 7A2)
- DLGAP4 (DLG associated protein 4)
- EI24 (EI24 autophagy associated transmembrane protein)
- EP400 (E1A binding protein p400)
- EPHX2 (epoxide hydrolase 2)
- ERAP1 (endoplasmic reticulum aminopeptidase 1)
- ETS2 (ETS proto-oncogene 2, transcription factor)
- FAM184A (family with sequence similarity 184 member A)
- FBXO24 (F-box protein 24)
- GGCX (gamma-glutamyl carboxylase)
- GNB5 (G protein subunit beta 5)
- HTR5A (5-hydroxytryptamine receptor 5A)
- IPPK (inositol-pentakisphosphate 2-kinase)
- IREB2 (iron responsive element binding protein 2)
- ITGA2 (integrin subunit alpha 2)
- ITGA4 (integrin subunit alpha 4)
- MOG (myelin oligodendrocyte glycoprotein)
- MSX1 (msh homeobox 1)
- MTFR1 (mitochondrial fission regulator 1)
- NAXD (NAD(P)HX dehydratase)
- NOTCH1 (notch receptor 1)
- OAT (ornithine aminotransferase)
- P2RY13 (purinergic receptor P2Y13)
- PIGF (phosphatidylinositol glycan anchor biosynthesis class F)
- POU4F2 (POU class 4 homeobox 2)
- POU5F1P4 (POU class 5 homeobox 1 pseudogene 4)
- PSORS1C2 (psoriasis susceptibility 1 candidate 2)
- SULT1E1 (sulfotransferase family 1E member 1)
- TAOK2 (TAO kinase 2)
- TNK2 (tyrosine kinase non receptor 2)
- ZNF821 (zinc finger protein 821)
- ZNF862 (zinc finger protein 862)

Down-regulated or lower (36):
- SLC38A7 (solute carrier family 38 member 7)
- RNMT (RNA guanine-7 methyltransferase)
- RPL18 (ribosomal protein L18)
- RNASEH2A (ribonuclease H2 subunit A)
- SLC3A2 (solute carrier family 3 member 2)
- SLC22A1 (solute carrier family 22 member 1)
- SGF29 (SAGA complex associated factor 29)
- PRKACA (protein kinase cAMP-activated catalytic subunit alpha)
- SPPL2B (signal peptide peptidase like 2B)
- SOD2 (superoxide dismutase 2)
- CRY2 (cryptochrome circadian regulator 2)
- CCDC81 (coiled-coil domain containing 81)
- SPINK2 (serine peptidase inhibitor Kazal type 2)
- CENPS (centromere protein S)
- SATB1 (SATB homeobox 1)
- DR1 (down-regulator of transcription 1)
- PPP2R5A (protein phosphatase 2 regulatory subunit B'alpha)
- SRC (SRC proto-oncogene, non-receptor tyrosine kinase)
- PDIA6 (protein disulfide isomerase family A member 6)
- CRTC3 (CREB regulated transcription coactivator 3)
- ATP6V1A (ATPase H+ transporting V1 subunit A)
- IGFBP1 (insulin like growth factor binding protein 1)
- PODXL (podocalyxin like)
- PLSCR2 (phospholipid scramblase 2)
- AP3S2 (adaptor related protein complex 3 subunit sigma 2)
- HADH (hydroxyacyl-CoA dehydrogenase)
- PLXNA1 (plexin A1)
- CHPF2 (chondroitin polymerizing factor 2)
- NOLC1 (nucleolar and coiled-body phosphoprotein 1)
- CACNA1I (calcium voltage-gated channel subunit alpha1 I)
- SLC29A1 (solute carrier family 29 member 1 (Augustine blood group))
- IGFBP2 (insulin like growth factor binding protein 2)
- RFX1 (regulatory factor X1)
- PLXDC1 (plexin domain containing 1)
- RBKS (ribokinase)
- CARHSP1 (calcium regulated heat stable protein 1)
